PDGFRA_knockdown_117_GSE27869
Homo sapiens, Enrichr library Kinase Perturbations from GEO

Study: GSE27869
Set type: genes differentially expressed after knockdown, knockout, mutation or overexpression of the named gene
Resource: http://www.ncbi.nlm.nih.gov/geo/

Up-regulated or higher (300):
SOCS7 GNA12 FBXO10 MACROH2A1 HPF1 YARS1 NUDCD3 RAP1A PRMT6 FAM149B1 ANAPC13 CREM MAPKAP1 EPS8L3 LDLRAP1 SUMO3 TAPT1 RBM18 CHAC1 TMEM127 HSBP1 SRR AOX1 HTATIP2 FBXO22
ATF6 EPN2 NR4A1 BAG6 MESD TIGD7 TIPRL GARS1 MRPL13 SGPL1 USP36 C1orf216 RAC1 BBS4 MAP3K7 PDE4C PARVG RASGRP3 ARID2 DUSP15 METTL8 RFC4 NKX2-8 DTNBP1 HINT1
NDN HAUS2 ZBTB7B PPP2R2D ASNS USP3 SLC1A4 POLR2M ETV6 RANBP1 WDR5 PHKG2 DLX5 STAT5B CSNK1A1 BRME1 C1QBP ULK1 MARCHF6 MRPS26 ITGA3 CLTC PSMA1 PSAT1 MID2
RIPK2 JKAMP RABGAP1L ZNF496 ZBTB14 DNAJC24 FBXL18 SRSF10 PSMF1 ZNF266 KRTAP4-12 WWP2 LAMTOR2 ATP6V0A4 EPM2AIP1 ZBTB46-AS1 RPL22 PSEN1 USP9Y TSPAN17 TTC17 EHD2 ZNF672 ENO1 SESN2
SMARCC2 EMC3 HHIP LRRC46 SHMT2 RAI1 CDYL C19orf12 SLC61A1 CGGBP1 TROAP YTHDF2 TRPV4 GATC DNMT3L PRAME FBXO2 RPL8 KIAA1586 RHOQ METTL9 AGK WNT9A C6orf62 TMED1
RALGAPB RBBP6 PYURF EIF4G1 METTL14 UBE2O HTRA2 KCTD15 MRPS10 PITPNM2 LCT MOB3B STK32B SKA2 MOCS2 VAMP8 DYNLRB1 KRT82 MCU ARL2 WDR6 YLPM1 BKGD NSD2 NUDT2
KCNQ4 DDX27 MRPL48 DCUN1D4 RPS16 ADCY4 DYRK1A STARD3NL GGA2 UTP3 ST6GALNAC3 GSTA4 PRDM2 CNOT10 WDR37 UBE2R2 DCTN4 JDP2 TTL VEZT EIF2AK1 RNF7 FAM204A JADE1 YTHDF1
HMGN3 TSFM BTBD6 PPP2R3C BCL6 GABRG2 ZSCAN5A RAPGEF5 MAP4K4 ETS2 UROS UMAD1 EIF2S2 METTL17 TEAD1 C1orf115 STX2 GTF2E1 PIK3R3 PIK3CG ZFYVE1 RPS15A PDIA3 TIGAR SH3KBP1
KLF3 SERTAD4 RDH14 NT5C2 THUMPD3 KSR1 FAM222B TASP1 RITA1 DIO2 TUBE1 NCBP2AS2 SS18L1 ALDH4A1 SEPHS2 ZNG1E FAIM PKN3 ABCF3 POU2F1 ELOVL5 GTF2A1 HCG18 NAA10 CTBP2
EMC6 PRKAR1A YJU2B SETX GDF9 RUFY2 MAP9 ACP3 SMC1A DDX23 PUM2 CTBP1 GIMAP4 PPP2R5C PDPR SETD1B LOC100294145 ALDH1L1 LRRC28 SAP30BP CXCR3 SREBF2 GOLGA8G ELP4 MBTPS2
IARS1 PHF13 GTPBP8 PLEKHA8 CMA1 DNAJC5 DIABLO NAA20 YY1 PYM1 MED15 TBL1X SENP5 ZNF624 ATF4 MED29 KANK2 ESRP2 CLCNKB CHCHD7 ZNF80 SLC30A7 TNRC6C BMAL1 ZNF446
CBS CMTR1 TRAPPC11 LSM8 NDUFA12 SYNGR1 ATP6V1F GLRX5 HOXB5 NBEAL2 POLR3K MCRIP1 PIGM BANP ARV1 MTFR1L SEC62 RPL26L1 QTGAL SFT2D1 GNB5 NFKBIB METRN RARS1 BUD13

Down-regulated or lower (300):
ABHD10, ABLIM3, ACADSB, ACBD5, ACHE, ACOT13, ACSL4, ADI1, AFF4, AGAP2, AGTPBP1, AHNAK, AMBRA1, ANKRD46, ANO10, AOPEP, ARHGAP10, ARHGEF19, ARMCX3, ARMCX5, ASCL3, ASRGL1, ATG12, ATOSB, ATP2B4,
ATP5PD, ATP6V1G1, B9D1, BAG2, BCAS4, BFSP1, BIVM, BMP2K, BMX, BPNT2, C18orf32, C1orf198, C5orf22, C8orf33, CACNB1, CACYBP, CAMKMT, CBL, CCN1, CCN2, CCNY, CCT4, CD9, CENPK, CFL2,
CHAD, CIAO2A, CKS2, CLN3, CLPX, CNFN, CNOT4, CNOT7, CNOT8, COA1, COX7A2, CPOX, CPSF6, CREB3, CRLF2, DARS2, DBF4, DDX1, DDX31, DEF8, DESI2, DGCR8, DHDDS, DLG3, DNAL1,
DRG1, DTWD1, DYNC1LI1, ECT2, EID1, EIF2B3, EMP3, EOLA2, EPB41, ERCC4, ERLIN1, EZH1, FAABTP, FAM135A, FBXO30, FBXW11, FHL5, FNBP1L, FNTA, FOXC2, FUT4, FXN, GALC, GAPVD1, GGCX,
GJD2, GLCE, GON7, GPN1, GPR176, GRPR, GSS, GSTCD, GTPBP3, H2AC25, HACD2, HILPDA, HMCES, HMGN2, HSPA8, HYI, IFNGR2, IFT25, IFT46, IFT70A, IL10RB-DT, ISCA2, ITGB1BP1, ITGB3, JCAD,
KCNK17, KCTD5, KDM5B, KDM8, KGD4, KHDC1, KLHL28, KPNB1, LAMA2, LETM1, LGALS3, LRRCC1, LYPLAL1, MAN2B2, MANBAL, MCAT, MCFD2, MEAK7, METAP1D, MEX3A, MFAP3, MIGA2, MKRN1, MMADHC, MPI,
MRGBP, MRS2, MYO19, MYO6, NAA40, NAGA, NAGPA, NANS, NDST1, NDUFA8, NFIA, NLGN1, NME6, NOAZFP, NPC1L1, NRBF2, NT5DC1, NUP153, OAZ2, OGFR, OSBPL1A, OTUB1, PARK7, PDS5B, PELO,
PEX3, PFDN1, PHC3, PHKB, PIK3C2A, PLK2, PLOD3, PLPP1, PNMA1, PODXL2, POLR3C, POLR3G, POMZP3, PPP1R15B, PUS3, RAB14, RAB27A, RAB6B, RAP2A, RASIP1, RAVER2, RBM15B, RBM6, RCOR1, RGL1,
RIC8A, RIT1, RMND1, RNASET2, RNF130, RNF135, RO60, RPF2, RPLP2, RSL24D1, RTN3, S1PR1, SAMD14, SBNO1, SCAND2P, SCAPER, SCARF1, SCRN3, SDC4, SDF2, SEMA5A, SEMA5B, SETD2, SIAH2, SIRAL1,
SIRT2, SLAIN2, SLC17A9, SLC25A5, SLC39A10, SLC43A2, SLC7A6, SMAD2, SMC6, SMN1, SNRNP70, SNRPA1, SNRPD1, SOD1, SOHLH2, SPR, SREK1, SRXN1, ST13, STEAP2, STMN4, STXBP1, SYVN1, TBC1D14, TCEAL9,
TERF2IP, TIMM10B, TIMM17A, TMEM126A, TMEM131L, TMEM237, TMEM243, TMEM41B, TMEM50B, TMOD2, TMTC3, TNFAIP8, TNFRSF11B, TNS4, TOMM22, TOP1MT, TPRKB, TRAF3, TRIM13, TRMT1L, UBA5, UBE2D2, UBE2H, UBE2N, UBE2V1,
UMPS, UQCRFS1, URI1, VEGFB, VMA12, VPS29, VSIG10L, WARS2, WNT8B, WWTR1, XPO5, XRCC6, YIPF1, ZBTB20, ZBTB25, ZDHHC7, ZEB1-AS1, ZFHX3, ZFYVE16, ZNF200, ZNF552, ZNF622, ZNF697, ZNRF1, ZYG11B
